Screen: Increased/decreased drug resistance in RL, selinexor 40.0 nM
Species: Homo sapiens
Database: BioGRID ORCS
Description: Hit genes with a positive lfc show increased resistance to selinexor|Hit genes with a negative lfc show increased sensitivity to selinexor
Cells: RL (Diffuse Large B-cell Lymphoma Cell)
Setup: Drug Exposure, 25 Days, selinexor 40.0 nM
Phenotype: response to chemicals
Library: Brunello (human) (CRISPRn, knockout, Cas9)
Format: Pool, positive and negative selection
Genes scored: 19115
Analysis: CRISPRBetaBinomial
Hit criterion: Score.2 (p-Value) < 0.01
Study: Kwanten B (2023), PMID 36731340

Hits (161):
- SPI1: Log2FC 3.2
- PGP: Log2FC 2.53
- ALG9: Log2FC 2.27
- CYTH1: Log2FC 2.16
- ACVR1: Log2FC 1.7
- NONO: Log2FC 1.49
- PLAGL2: Log2FC 1.46
- G3BP1: Log2FC 1.45
- STAT1: Log2FC 1.25
- DENND4A: Log2FC 1.23
- MTF2: Log2FC 1.23
- SLC2A1: Log2FC 1.1
- NDUFAF8: Log2FC 1.07
- ING2: Log2FC 1.05
- CMAS: Log2FC 0.922
- MPDU1: Log2FC 0.842
- AIM2: Log2FC 0.748
- MAGI1: Log2FC 0.666
- CERT1: Log2FC 0.613
- APOBEC3C (apolipoprotein B mRNA editing enzyme catalytic subunit 3C): Log2FC 0.583
- PITRM1: Log2FC 0.562
- RBM12B: Log2FC 0.289
- PHF3: Log2FC 0.248
- INTS9: Log2FC 0.178
- CASP3: Log2FC 0.163
- PIGN: Log2FC 0.157
- CLEC19A: Log2FC 0.15
- CPEB3: Log2FC 0.149
- TSPAN4: Log2FC 0.123
- SFTPD: Log2FC 0.0779
- UGT1A1: Log2FC 0.063
- WNT6: Log2FC 0.0376
- FAM120A2P: Log2FC 0.00966
- SNAI2: Log2FC -0.0246
- FAM89A: Log2FC -0.0334
- HNRNPA2B1: Log2FC -0.0525
- F8 (coagulation factor VIII): Log2FC -0.0956
- COL15A1: Log2FC -0.144
- MAP7D2: Log2FC -0.155
- GPR151: Log2FC -0.159
- SF3B6: Log2FC -0.16
- SAMD14: Log2FC -0.185
- SPINK13: Log2FC -0.188
- SNIP1: Log2FC -0.213
- TEX13C: Log2FC -0.233
- TMPRSS12: Log2FC -0.245
- SAMD3: Log2FC -0.272
- RNFT2: Log2FC -0.274
- LMAN1: Log2FC -0.295
- MYOD1 (myogenic differentiation 1): Log2FC -0.298
- TEX50: Log2FC -0.311
- DNTTIP2: Log2FC -0.313
- OGFOD3: Log2FC -0.323
- RSPH10B: Log2FC -0.326
- MST1L: Log2FC -0.336
- GTF2IRD1 (GTF2I repeat domain containing 1): Log2FC -0.339
- PDGFRL: Log2FC -0.375
- OR5AC2: Log2FC -0.389
- TRAPPC10: Log2FC -0.394
- ASGR2: Log2FC -0.408
- NABP1: Log2FC -0.428
- ASB4: Log2FC -0.444
- RAVER2: Log2FC -0.446
- FRZB: Log2FC -0.446
- UBTD2: Log2FC -0.45
- SHKBP1: Log2FC -0.458
- ANKRD30A (ankyrin repeat domain 30A): Log2FC -0.461
- ZNF277: Log2FC -0.487
- GLOD5: Log2FC -0.489
- LTBP2: Log2FC -0.502
- CDC42BPG: Log2FC -0.505
- DOC2A: Log2FC -0.505
- IGSF21: Log2FC -0.512
- AGR3: Log2FC -0.515
- OR13C5: Log2FC -0.531
- DCTD: Log2FC -0.54
- NPB: Log2FC -0.553
- IKBIP: Log2FC -0.563
- LCOR: Log2FC -0.566
- CYP21A2: Log2FC -0.568
- LSP1: Log2FC -0.575
- TF: Log2FC -0.586
- IGLL1: Log2FC -0.59
- ZNF780B: Log2FC -0.599
- CT47A4: Log2FC -0.622
- ZMYM4: Log2FC -0.625
- EIPR1: Log2FC -0.626
- SSTR5: Log2FC -0.634
- GABRG2: Log2FC -0.653
- DDR1: Log2FC -0.66
- IL10RB: Log2FC -0.68
- MFSD6L: Log2FC -0.689
- GLRA1: Log2FC -0.703
- RNF167: Log2FC -0.706
- GPAT3: Log2FC -0.711
- AFP: Log2FC -0.736
- SIGLEC11: Log2FC -0.736
- HDAC6: Log2FC -0.764
- APOA4: Log2FC -0.778
- RTTN: Log2FC -0.782
- C11orf91: Log2FC -0.801
- SPIN1: Log2FC -0.802
- FOXR1: Log2FC -0.805
- JMY: Log2FC -0.813
- HADH (hydroxyacyl-CoA dehydrogenase): Log2FC -0.816
- SPATA31E1: Log2FC -0.817
- MTMR9: Log2FC -0.823
- SAYSD1: Log2FC -0.826
- DHH: Log2FC -0.831
- CDY2A (chromodomain Y-linked 2A): Log2FC -0.836
- SYP (synaptophysin): Log2FC -0.858
- ZNF367: Log2FC -0.864
- KCNJ1: Log2FC -0.872
- NME1 (NME/NM23 nucleoside diphosphate kinase 1): Log2FC -0.886
- REXO4: Log2FC -0.904
- FLJ45513: Log2FC -0.912
- ZNF782: Log2FC -0.919
- PLCB1: Log2FC -0.922
- PCNX1: Log2FC -0.925
- ADCYAP1: Log2FC -0.926
- USP7: Log2FC -0.928
- CSRNP1 (cysteine and serine rich nuclear protein 1): Log2FC -0.934
- EPS8L3: Log2FC -0.954
- ERI1: Log2FC -0.959
- EPPIN: Log2FC -0.961
- ZIC5: Log2FC -0.977
- OSER1: Log2FC -0.989
- ERBB4: Log2FC -1.01
- ZNF766: Log2FC -1.01
- TOR2A: Log2FC -1.01
- CRIPTO: Log2FC -1.01
- GRIA4: Log2FC -1.02
- C20orf203: Log2FC -1.04
- NDST3: Log2FC -1.05
- PYY: Log2FC -1.06
- PLEKHA4: Log2FC -1.07
- FOXB2: Log2FC -1.07
- CIDEB: Log2FC -1.08
- CCNE1 (cyclin E1): Log2FC -1.1
- FAM110A: Log2FC -1.1
- CMC4: Log2FC -1.11
- IL13: Log2FC -1.14
- ZYX (zyxin): Log2FC -1.15
- CCAR1: Log2FC -1.18
- C5orf63: Log2FC -1.19
- KCTD1: Log2FC -1.19
- RBAK: Log2FC -1.24
- ACKR5: Log2FC -1.25
- FGG: Log2FC -1.28
- CNR1 (cannabinoid receptor 1): Log2FC -1.37
- PTPRQ: Log2FC -1.4
- ERLN: Log2FC -1.43
- CCZ1B: Log2FC -1.43
- MORF4L1: Log2FC -1.52
- SRA1: Log2FC -1.6
- TXLNG: Log2FC -1.79
- SOX11: Log2FC -1.8
- ABI3: Log2FC -1.82
- SOCS1: Log2FC -2.24
- PNRC2 (proline rich nuclear receptor coactivator 2): Log2FC -2.24
- UBP1: Log2FC -2.75
